Set: BRD-K31138070
Species: Homo sapiens
Database: Harmonizome dataset LINCS L1000 CMAP Chemical Perturbation Consensus Signatures
Set type: small molecule perturbation
Association: gene-small molecule associations by differential expression of gene following small molecule perturbation
Measurement: gene expression by L1000 assay

Increased expression (12):
WASHC4, FAM182A, PNKP, MT1X, ARMCX4, LRRN3, SAA3P, OTOR, MT2A, VAMP4, POU2F2, HUNK

Decreased expression (2):
- HSPA8 (heat shock protein family A (Hsp70) member 8)
- PAK1 (p21 (RAC1) activated kinase 1)
